Organism: Homo sapiens
Source: Enrichr library RNAseq Automatic GEO Signatures Human
Set type: genes differentially expressed between conditions of a GEO RNA-seq study

Up-regulated or higher (250):
ABCC3, ABHD4, AC002985.3, AC243945.1, AC245100.1, ACAA2, ACTN1, ADCY5, ADM, ADORA1, AK4P1, ALDH1A3, ALDH3B2, ANXA3, ARHGEF10, ATF3, ATG9B, ATP13A2, BACE2, BDKRB2, BHLHE40, BIN1, C11orf86, C1orf105, C1orf21,
C1R, C1RL, CACNG4, CAMK2D, CAV1, CAVIN1, CCR2, CDC42EP3, CDH5, CDKN1A, CDKN2A, CDKN2B, CEACAM6, CGA, CH507-9B2.4, CHAC1, CLDN1, CLEC3B, CLU, CNDP2, COL12A1, CORO7-PAM16, COXFA4L3, CPA4, CPE,
CRABP2, CRTAP, CTD-2006C1.13, CTD-2192J16.17, CTDP1, CTIF, CXXC1, CYB5A, CYP4B1, CYP4F8, CYP4Z2P, CYTH1, DBNDD1, DCLK2, DCTD, DDIT4, DHRS3, DISC1, DKK1, DMPK, DOCK3, DUSP16, DUSP3, ECHDC2, EFNB2,
ELOVL3, EME2, EPG5, EPHA2, FAM111A, FBN1, FHOD1, FKBP10, FLNA, FN1, FOXI1, FSTL3, GABARAPL1, GIPC1, GPRC5A, GRB10, GRN, GSN, GTSF1, HDAC7, HDHD2, HOMER3, HSPB1, IGFL1, IL32,
INAVA, INPP4B, INTS4P1, IRX6, ITGA3, ITGB6, IVL, JAG1, KLHL13, KRT15, KRT16, KRT17, KRT23, KRT75, KRT80, KRT81, KRT85, KRT9, LAMA3, LCN2, LHFPL6, LIPG, LIPK, LRRC61, LTBP3,
LY75-CD302, LYPD1, MAGED2, MAPRE3, MARCHF9, MARCKSL1, MBD1, MEGF6, MEX3C, MFAP2, MNMIP1, MPRIP, MT2A, MVP, MXD4, MYL6, MYL9, MYLK, MYO1B, MYO5B, MYOF, MYPN, MZB1, NEDD9, NETO2,
NEURL3, NNMT, NOTCH3, NPM1P27, NT5E, OGFR, OLFM4, OPTN, ORAI2, OSBPL7, PALLD, PAPLN, PBX3, PFKFB3, PFN2, PHLDB1, PIEZO1, PIP, PKIG, PLAUR, PLCD1, PLTP, PLXDC2, PMEPA1, PPL,
PRDM1, PRKAR1B, PRSS22, PRSS23, PRUNE2, PSMB8, PTGER3, PTGR3, PTGS1, PTK6, PXDC1, QSOX1, RASD2, RASL11A, REXO1L1P, REXO1L2P, REXO1L8P, RP11-295K3.1, RP11-51F16.8, RP11-766F14.2, RRP7BP, RTL8C, S100A3, S100A7A, SCN8A,
SDCBP2, SEMA3B, SEMA7A, SERHL2, SERPINA1, SERPINA3, SERPINB8, SERPINH1, SESN2, SIK2, SLC31A2, SLC66A2, SMAD3, SMAD7, SMOC1, SMPD1, SOX4, STAC2, SVEP1, SYK, SYT12, SYT8, SYTL5, TAP1, TBC1D16,
TESK2, THBS1, TINAGL1, TM4SF1, TMEM229B, TMEM265, TMEM40, TMPRSS2, TMPRSS4, TPM2, TRIM29, TRIO, TRIP6, TRO, TRPV6, TUBA4A, TXNL4A, UGT8, VAT1, VTN, WIPF1, WNK4, XXCOS-LUCA11.5, ZFP36L1, ZNF503

Down-regulated or lower (250):
ABCB10, ABHD10, AC009022.1, AC027682.1, AC254944.1, ACKR2, ACSBG1, ADGRA3, AGAP7P, AKR7A3, AKR7L, ALDH1A1, AMBP, AMD1, ANO2, APOD, ARFGAP3, ARHGAP24, ARHGAP5, ARHGEF26, ARMC1, ARV1, ASPH, ATE1, ATF2,
ATP1A3, BASP1, BPNT2, BROX, BUB1, BUB1B, C2orf72, C3orf70, CA8, CABYR, CD302, CD46, CDCA7, CDK1, CDK14, CHM, CHN1, CKAP2L, CKS2, CLEC2D, COASY, CPM, CTB-167G5.6, CTD-2550O8.5, CTDSPL2,
CUL2, CYCS, DCUN1D1, DDX11L1, DEPDC1, DEPDC1B, DHFR, DLAT, DPY19L2P2, EFEMP1, EID1, EIF2A, ELFN2, ELL2P1, ETS1, EXOSC9, FAM78A, FANCM, FARSB, FASTKD1, FBP1, FCHO2, FDFT1, FGFR3, FLVCR1,
FPGT, FREM2, FZD4, G2E3, GASK1A, GASK1B, GATA5, GBP5, GGH, GK5, GLDC, GLIPR1L2, GPD2, GPNMB, GPR180, GPX2, GTSE1, H1-0, HAT1, HBA2, HBG2, HEATR5A, HECTD1, HOXC11, HPRT1,
ID2, ID4, IDH3A, IDI1, IGFBP2, IL15, IL16, INSIG1, KCNH2, KCNN2, KHNYN, KIAA1143, KLHDC7A, KNTC1, KPNA3, LBR, LGR4, LIN28B, LNX2, LRRC14B, LYPLA1, LYRM7, MAD2L1, MAPK1, MAPK6,
MATCAP2, ME1, MED9, MID2, MOB4, MPP7, MRPL35, MSH2, MTARC1, MTFP1, MTHFD1L, MTMR6, MTRFR, MUC5AC, MUC5B, MYLK3, MZT1, NBPF4, NDC80, NQO2, NSMAF, NUF2, NUP58, OTUD6B, PADI3,
PAICS, PARP16, PARVB, PBX1, PDHX, PDK1, PIANP, PKP1, PLCL2, PLEKHG4B, PLK4, PLS1, PNCK, PODXL, POLE2, PPAT, PRELID3B, PRKAR2B, PRKG1, PSAPL1, PWWP3B, RAPGEF6, RB1, RILPL2, RMI1,
RNF2P1, RP11-10O17.1, RP11-176H8.1, RP11-540D14.8, RP11-577H5.5, RPL3L, RTBDN, RTKN2, RUMY2, SCFD1, SCIN, SCML2, SDR16C5, SEMA4D, SH3TC1, SLC16A10, SLC1A3, SLC2A10, SLC30A5, SLC37A2, SLC38A1, SLC6A3, SLC7A8, SLC9A2, SLC9A6,
SLCO4A1, SNCB, SNRPN, SPDL1, SPOPL, STARD4, STPG4, STRN3, STX2, SUCLA2, TBATA, TBC1D31, TBCCD1, TCEA1, TFAM, TFAP2B, TFB1M, TIPRL, TMEM237, TMEM267, TMEM38B, TMEM68, TMX1, TNN, TPH2,
TRAPPC8, TRIM37, TRIM59, TRIP13, TRPV3, TTK, TTYH1, UBL3, UCHL5, UHMK1, VTA1, WHAMMP2, WHAMMP3, WLS, YEATS4, YTHDC2, ZDHHC20, ZNF215, ZNF264, ZNF331, ZNF542P, ZNF582, ZNF788P, ZNF80, ZNF816-ZNF321P

Set: Talen-Based Mir-141 Mir-200C Sk-Br-3 GSE51217 3
Study: GSE51217
